CPC020 PC3 6H-BRD-K94173926-10.0
Homo sapiens, Enrichr library LINCS L1000 Chem Pert

Set type: genes differentially expressed after treatment with a drug or compound
Resource: https://clue.io/

Up-regulated or higher (79):
- ADCY2 (adenylate cyclase 2)
- ADH5 (alcohol dehydrogenase 5 (class III), chi polypeptide)
- ANKRD12 (ankyrin repeat domain 12)
- AP2S1 (adaptor related protein complex 2 subunit sigma 1)
- APEH (acylaminoacyl-peptide hydrolase)
- ARID5A (AT-rich interaction domain 5A)
- ASRGL1 (asparaginase and isoaspartyl peptidase 1)
- BIRC5 (baculoviral IAP repeat containing 5)
- BTF3P11 (basic transcription factor 3 pseudogene 11)
- C2CD5 (C2 calcium dependent domain containing 5)
- CA14 (carbonic anhydrase 14)
- CAPN1 (calpain 1)
- CAT (catalase)
- CBLL1 (Cbl proto-oncogene like 1)
- CCL18 (C-C motif chemokine ligand 18)
- CCL25 (C-C motif chemokine ligand 25)
- CD40 (CD40 molecule)
- CDC14B (cell division cycle 14B)
- CDHR1 (cadherin related family member 1)
- CEP76 (centrosomal protein 76)
- CFAP68 (cilia and flagella associated protein 68)
- CLDN7 (claudin 7)
- COL4A3 (collagen type IV alpha 3 chain)
- COL8A2 (collagen type VIII alpha 2 chain)
- CPD (carboxypeptidase D)
- CPED1 (cadherin like and PC-esterase domain containing 1)
- CYP2W1 (cytochrome P450 family 2 subfamily W member 1)
- CYP3A43 (cytochrome P450 family 3 subfamily A member 43)
- DCAF10 (DDB1 and CUL4 associated factor 10)
- DIPK2B (divergent protein kinase domain 2B)
- DNAH9 (dynein axonemal heavy chain 9)
- DPF2 (double PHD fingers 2)
- DRD2 (dopamine receptor D2)
- DYNC2LI1 (dynein cytoplasmic 2 light intermediate chain 1)
- EIF2B3 (eukaryotic translation initiation factor 2B subunit gamma)
- EMC7 (ER membrane protein complex subunit 7)
- ENPP1 (ectonucleotide pyrophosphatase/phosphodiesterase 1)
- ENTREP3 (endosomal transmembrane epsin interactor 3)
- EPOR (erythropoietin receptor)
- ERG (ETS transcription factor ERG)
- ERLIN1 (ER lipid raft associated 1)
- FAM13B (family with sequence similarity 13 member B)
- FBXO9 (F-box protein 9)
- GAPDH (glyceraldehyde-3-phosphate dehydrogenase)
- GRID2 (glutamate ionotropic receptor delta type subunit 2)
- GRIK1 (glutamate ionotropic receptor kainate type subunit 1)
- GYS1 (glycogen synthase 1)
- HSD17B11 (hydroxysteroid 17-beta dehydrogenase 11)
- HUNK (hormonally up-regulated Neu-associated kinase)
- IGF1R (insulin like growth factor 1 receptor)
- IL17RC (interleukin 17 receptor C)
- JPT2 (Jupiter microtubule associated homolog 2)
- JUN (Jun proto-oncogene, AP-1 transcription factor subunit)
- KIF5C (kinesin family member 5C)
- LARP1 (La ribonucleoprotein 1, translational regulator)
- LRPAP1 (LDL receptor related protein associated protein 1)
- MAIP1 (matrix AAA peptidase interacting protein 1)
- MGRN1 (mahogunin ring finger 1)
- MNAT1 (MNAT1 component of CDK activating kinase)
- MSX1 (msh homeobox 1)
- NOS3 (nitric oxide synthase 3)
- OR10J1 (olfactory receptor family 10 subfamily J member 1)
- PAX4 (paired box 4)
- PCLAF (PCNA clamp associated factor)
- PHKA1 (phosphorylase kinase regulatory subunit alpha 1)
- PHKB (phosphorylase kinase regulatory subunit beta)
- PLCE1 (phospholipase C epsilon 1)
- PTK2B (protein tyrosine kinase 2 beta)
- PWP1 (PWP1 homolog, endonuclein)
- RBM15B (RNA binding motif protein 15B)
- RRAGA (Ras related GTP binding A)
- SNCA (synuclein alpha)
- STX1A (syntaxin 1A)
- TBC1D1 (TBC1 domain family member 1)
- TM4SF1 (transmembrane 4 L six family member 1)
- UBE2C (ubiquitin conjugating enzyme E2 C)
- UBQLN2 (ubiquilin 2)
- WASHC3 (WASH complex subunit 3)
- ZWINT (ZW10 interacting kinetochore protein)

Down-regulated or lower (23):
ADCY2, AGGF1, ATF7IP, BRAP, CCND3, CHST3, COPB2, CRLF1, DDR1, DLGAP1, DSP, DTNA, EED, ELK4, EPS8L1, ETF1, FZR1, HLA-DMA, IL13RA1, MELK, PHGDH, SCP2, ZNHIT2
